BRD-K31856043_-666_MCF7_24.0_h_10.0_um
Homo sapiens, Harmonizome dataset LINCS L1000 CMAP Signatures of Differentially Expressed Genes for Small Molecules

Set type: small molecule perturbation
Association: gene-small molecule associations by differential expression of gene following small molecule perturbation
Measurement: gene expression by L1000 assay

Increased expression (83):
PAM, DDIT4, ABCG1, TSC22D1, FOXO4, RTN2, ENO2, PFKM, SCNN1A, IL32, HEY1, MAP1B, NUCB2, ALDOC, FSD1, SOX4, SYNGR3, PRSS8, SLC2A6, FADS1, FN1, FTH1, SCPEP1, MSRB2, GPX3,
ME1, DNAJC12, KRT19, MSX1, S100A14, TXNIP, VAT1, SLC67A1, CFD, ASPH, SELENBP1, CCN5, SCD, GSTA4, MVP, CD99, PIK3R3, C1RL, STMN2, CLIC5, HMOX1, TFPI2, AKR1C3, S100A8, SLC1A1,
PLIN2, UGT2B17, 1060P11.3, UBE2L6, SCGB2A1, RNASE4, NRCAM, TSKU, C1R, ACADVL, FADS2, PLA2G2A, PEG10, EPHX1, TMSB15A, STXBP1, TFPI, MFAP2, IGFBP6, ECH1, SAT1, FCGBP, CD163, UCHL1, ADAMTS1,
TNNT1, COL1A1, TSPAN7, SOX11, GLRX, PYGL, SELENOP, IFI27

Decreased expression (23):
CEP55, KANK1, POLE2, RFC2, GCAT, MSMB, PPIF, GRWD1, ATF5, CCNE2, PPP3CA, FGFR3, SLBP, H4C3, GINS2, TOR1A, SUV39H1, LMNB2, ADI1, MYBL1, CDC45, BRCA1, HHEX
